Bestatin (hydrochloride)_A549
Homo sapiens, Harmonizome dataset Tahoe Therapeutics Tahoe 100M Perturbation Atlas

Bestatin (hydrochloride) perturbation in A549 cell line (Tahoe Therapeutics)

Set type: drug perturbation
Association: gene-drug perturbation associations by differential expression of gene following drug perturbation
Measurement: gene expression by RNA-seq

Increased expression (100):
CYP24A1 TXNRD1 IMMP2L KYNU ITGA2 AKAP12 CEMIP PLEC DSCAM MCL1 POTEF SMYD3 TRIO DCBLD2 AHNAK TGM2 SMAD3 SLC35F3 OSMR MSN KLF7 EXOC6B NRIP1 HIF1A SOD2
PAPPA VMP1 ALDH1A1 PALM2AKAP2 TNIP1 HSP90AB1 ITGB1 ACTN4 GRAMD1B SFTPA2 BMAL2 ACSL3 DDX60L RTN4 ARHGAP26 GPCPD1 CMIP NPC1 FOXP1 ACTR2 CTSL MYO9A VPS13B TFPI BCL2L1
CA8 HERC1 BIRC3 NEDD4 MYH9 MYO1B LRBA SMURF2 APP PHLDA1 LAMC2 CRIM1 KRT7 ADAM17 EEF2 CD59 SRPK2 CACNG8 ARHGEF28 EEF1G SCAPER SPIDR NAV2 STAT3 CAMKMT
BMERB1 ELF3 RPH3AL ANKRD36 KDM7A ACTN1 NRP1 SH3KBP1 FAT1 EREG ANKRD33B TBL1X ARHGAP5 TMEM156 AP2B1 RRAS2 ABCA1 ACACA AGFG1 RAB11FIP3 XDH EVI5 SGMS1 HUWE1 THSD4

Decreased expression (100):
SERPINE1 TMSB10 IGFBP3 PDE4D NDRG1 HSP90B1 GAPDH VIM CA12 RPS19 PTPRJ RPS6 PTMA BASP1 AUTS2 ATP1B1 S100A6 HIP1 HELZ MT2A RPL37A SPAG9 GRB10 RPLP1 IGFBP4
GBE1 MORF4L2 SP100 MYO1E KCTD9 FAM13A USP3 HILPDA ACTG1 HSPA5 EFNA5 TOP2A RND3 SPTBN1 RAB1A GPC6 GOLGA4 TPT1 ERO1A EGFR ANKRD11 RPS8 BTG1 LDHA FBXO11
RPL12 ALCAM ERRFI1 IER3 UBR5 KDM3A RPL26 FTH1 RPL23 UACA RPS16 SEC24A FMNL2 ANXA2 GOLGB1 WDR45B LOXL2 IFI6 UBE2O RPL19 ANXA1 FA2H RPL35A ADM MAML3
PRAG1 MT1X FNDC3B FLNB LMNA TBC1D22A RPS27A RACK1 ZSWIM6 USP34 CTBP2 NUFIP2 SETD5 RPS11 PHLDB2 MYOF NAP1L1 CXCL8 RPL18 RBM39 RPLP2 ZMYND8 SRP54 MARCKS EIF1
